Set: A549 AVAGACESTAT 1ΜM 24H
Species: Homo sapiens
Database: Enrichr library Sciplex Drug Perturbation Signatures 2025
Set type: genes differentially expressed after treatment with a drug or compound
Resource: https://jaspar.elixir.no/

Up-regulated or higher (499):
TLK2, MCM8, ZC3H3, ANO10, ANXA1, TNFRSF1A, NEDD4L, ADAM17, TCERG1, KIF22, TUBGCP2, DIAPH1, ATXN7, TAOK1, MTR, TIMM50, KDM2A, ARPC4-TTLL3, NEMF, HSPA5, LIN52, CLASP2, CUL2, HNRNPDL, STIP1,
RPRD1A, VDAC3, CEP83, PCSK6, UHRF1, SFPQ, FLNB, SLC25A3, LRRFIP1, HEATR5B, SETD5, AP1S3, IDH3A, BMAL2, HERC4, TASOR2, GABRB3, DNA2, RAD51B, ATXN7L1, BOP1, TK1, HSP90AA1, TAF15, SEPTIN9,
PPRC1, POMGNT1, PRP4K, GFOD1, ECT2, KRT7, TUBB, POTEF, ASTN2, AFAP1, CLIP1, CD44, ABTB2, SLC1A5, COPZ1, LONP2, CLTC, IMMP2L, MAP3K8, TTLL10, SMURF1, FAF2, ALDH3A1, MCM4, SLC7A11,
CASK, ACTN4, PRIM2, IPO9, SP3, PFN1, NGLY1, POLR1A, HSPG2, TBC1D12, XPO1, PRDM4, YWHAB, ZRANB3, NPTN, STXBP4, ABCC2, FTL, PLEC, RPL6, COL18A1, TACC3, MPG, MELK, WAC,
ANXA4, ANXA11, OGDH, TKT, KRT8, SMC4, KRT81, CBX6, PAFAH1B2, MEIS2, PBX1, BRCA1, RBPMS, GATD1, STT3B, ANP32A, TMED3, SERPINA2, AEBP2, RPL3, PPP2R3C, EZR, RYBP, RTN3, OGA,
ARIH1, NKAIN3, RTN4, MLEC, CNOT1, UNKL, NPEPPS, RFX3, GPBP1L1, SRP54, CMC2, TFF1, YWHAZ, TTC7B, DNAJC5, ACTR2, MTF2, DCBLD2, UPF1, ZNF106, MYH9, NMT1, DNMT1, POC5, ACAD10,
UBE2M, PTBP2, SYNE1, USP15, GALNT15, PRELID2, TBC1D31, POLA1, SRRM2, FRAS1, KPNB1, CCT7, CPLX2, GLRX3, RBBP7, TANC2, MGME1, SEC23IP, CCT3, ANAPC5, ANKS1A, KDM4C, NT5DC1, MAST2, POLE2,
SHC1, RBM15, PSMC4, SNF8, HELLS, RCC1, MYO1E, ATAD2, ANTXR1, GLG1, YWHAE, MCM5, ITCH, CCNB1, PRKX, MKI67, CAV1, ABHD12, DLG1, PRC1, AKR1B10, FGD4, TEX10, CCDC88A, PHGDH,
TRIM28, KNL1, RNFT2, PROCR, PLEKHA7, NHSL1, MSH2, ZNF609, PLOD3, EXT1, MRPL30, LPCAT3, FARP1, ATP6V0A2, NPRL3, PTGES2, CENPK, APBA2, LRP8, HECTD1, ANXA2, TIMM10, NONO, FTO, WDR75,
ZFP91, KIF20B, EP300, CEMIP, MYLK, DTL, WDHD1, RRBP1, EMC3, GNPDA1, SLMAP, CENPF, RNGTT, CENPI, PCNX2, ATP5MC3, KYAT1, RAPGEF2, S100A10, SLC41A2, CALR, CENPE, AP2B1, LCMT1, FAT1,
GCLC, DZIP3, VKORC1L1, XRCC5, DUSP16, SH3RF2, UBL4A, ALDH1A1, HNF1A, CDK6, SLC31A1, NOP56, UBE2K, SANBR, ZBTB7A, SMYD3, SMUG1, SF3B3, FAM168B, RPS6KA3, FKBP4, TNFRSF10A, EPRS1, RPLP0, ARHGAP32,
MAP4, ARHGAP26, ACVR1B, CSDE1, MAGI3, NAA15, SCAMP3, SMG6, SH3D19, ZNF680, METAP2, ASPM, ATAD5, IKBKB, TONSL, KRT19, VPS45, PRR14L, NDUFA10, UBE2D2, GRIN2B, CANX, TMEM181, HECW1, SLC3A2,
TMF1, XPO4, SIN3A, LIMS1, BRI3BP, CSE1L, STIL, UBTF, ZKSCAN1, RPL38, COA1, MBTPS2, PKM, MYOF, GPD2, GAPDH, LDHA, CIP2A, ANLN, RASA2, VPS13A, SET, GPBP1, LYN, DSG2,
CBL, MMS22L, HMGCS1, ADPGK, FLII, CYBC1, PABPC1, NR3C1, SUPT16H, SPRED2, GGA2, TUBA1B, ASRGL1, GPR135, JUP, AK1, ADCY8, PTRH2, TXNRD1, PAXBP1, CEACAM6, IRAK1, CENPP, GPHN, GPX2,
GPR137, ARPP19, AFDN, CCNI, ERLIN1, RAD9A, CEP350, RPL23A, MIS18BP1, IQCB1, RUFY2, UTY, EIF4B, BMPR1A, GRB2, PPHLN1, RBL1, PDE7B, ELOVL6, RNASE3, HNRNPC, DOCK5, ASPH, BAZ1B, AKR1C2,
AGR2, LCOR, BRIP1, DPYSL2, HSPD1, ORC4, BTBD7, HECTD4, SLC6A4, CYB5R4, EXOSC5, TPI1, GAN, EIF4G1, MYBL2, NUDCD3, LAMB1, CAVIN1, KRIT1, SMAD5, ENOSF1, SPTBN1, PSMB2, SRMS, CAMSAP2,
HNRNPU, FLNA, NCAPD2, KRT18, TNPO1, XRCC4, EXT2, SNX17, RIC8B, MAP3K1, TXN2, COLGALT1, MINK1, PCDHB11, SUCLG1, AP3B1, MICAL3, KNTC1, LEPROT, DBF4B, NFIA, HNRNPR, PTPN14, PSPC1, MED13,
GPAT3, PDE4B, FOCAD, TTC5, JAK1, TOP2A, ENO1, WDR70, COX7A2, CD320, ANKIB1, GEN1, FDPS, SLC35F3, SLC38A7, UCHL1, ESF1, OSBPL3, EPHB4, MYEOV, ICE2, DTX2, SLC7A5, NFIB, CCDC40,
SND1, ATF7IP, SPIDR, VPS72, G3BP1, CSPP1, MAP2K6, OAZ1, WNK1, POLR2E, COASY, DHX9, TCF7L2, GPATCH2, GXYLT1, EXOC4, AKR1C3, CCT2, LOC112694756, FMN1, CCDC138, ACACA, FANCA, MISP, ILRUN,
SETD2, RANBP2, BSG, PTMA, SNTB2, LRIG1, RNF13, RFX7, HSP90AB1, RPS13, TANGO6, NAP1L1, NLN, USP24, TBC1D22A, DNAJC3, PSMA1, FUS, CLASP1, TRIO, CAPNS1, SRGAP1, PYCR3, XPNPEP3

Down-regulated or lower (499):
MDM2, GPCPD1, PRPF8, EXOC6B, SOX4, PRSS23, TOGARAM1, LRRK2, NBEA, GRAMD1A, CARMIL1, RAB27B, PREPL, PLS1, IQGAP2, AP1G1, MAP7, PDE7A, VPS54, DENND1B, DIPK1A, GCLM, ARHGEF28, AMIGO2, RNASE1,
RBM6, NFE2L2, TRIM33, UBE2E2, NR4A2, CACNA2D1, SMC6, IREB2, ANKRD28, RPS11, ARF4, MEF2A, SCAI, TRAF5, PIKFYVE, P4HB, MEGF9, CYSTM1, ANKRD44, WWOX, MLPH, RAPH1, VPS51, TNRC18, TMEM192,
PIK3C2A, TMC5, RPS24, GNB5, LGR4, TP63, ITPR2, WDPCP, FAM234A, N4BP2L2, SOS2, SLC25A37, GPATCH8, ZNF652, SLC12A2, FBXW4, PRKAA2, MYADM, GCNT2, TBC1D8, SPATS2, BFAR, SPATA7, MTPAP, YLPM1,
CERS6, MTRFR, ANXA13, LITAF, SINHCAF, TMEM214, CMTM8, SLC9A7, ASH1L, P3H2, MKLN1, CDC73, VPS41, RSL1D1, PPIG, ERMP1, LRBA, PCED1B, BICC1, B4GALT1, ETV6, RPS27, LAMA5, TMOD3, FBXL20,
ADNP, RPLP1, POLR2A, LRPPRC, SLC25A13, BMERB1, GPC6, SLC25A2, FGG, ZNRF3, BCAS3, TACC2, TMTC2, GRAMD1B, VEZT, PLD3, TCF25, STAT3, B3GALNT2, PKN1, LUC7L, MAGT1, PRKCA, KTN1, PLIN3,
KCNT2, MGAT5, VPS35L, AVPI1, BCL2L1, MYO5A, ABHD3, NPLOC4, ST6GAL2, TOP6BL, JMJD1C, RNF38, LSM14A, ABCC3, ADGRE5, PLAUR, IGF2BP3, RPL29, ATAD2B, USP32, PBRM1, APP, P3H4, INO80D, GCNT3,
VASP, ADAM10, MBD5, YIPF4, CDK19, PDE8A, ACYP2, SNX13, ENOX2, INO80, RNASE12, FBXL17, UTRN, GGNBP2, PTBP3, HIP1, ATG14, STRN3, SHCBP1, ARRB1, SKIL, RPS16, STRBP, DENND1A, RBM39,
PAPPA, DSTN, TRAPPC9, SEMA3C, TTC39C, ZNF782, BABAM2, FKBP5, EPS8, ARF1, PATJ, TNKS2, GOSR1, NRP1, S100A6, USP36, GOLGB1, IPO7, GOLM1, THSD7A, DUSP5, DARS1, SHANK2, NUP88, PLD5,
PDZD2, SATB2, BNIP2, NCOA7, USP34, CNTNAP3B, NUFIP2, ZNF331, SGCD, MYO18A, PROC, AKT3, ARHGAP5, FN1, VMP1, CFLAR, PCCA, THOC7, NUP98, MMAB, CSGALNACT1, RAPGEF1, XPR1, CLASRP, MFHAS1,
CAND1, ATP6V1D, SQSTM1, NUP160, ZCCHC10, CREB3L2, HDLBP, PHF3, S100A4, RAB6A, DHX57, GNA12, CAPRIN1, THSD4, NINL, SMG1, ANKRD17, AHCYL2, SEMA3A, PSME4, PLSCR4, CTSD, DMXL2, NF1, RB1CC1,
UBE4B, ROBO1, DNAJC1, SLC6A6, UEVLD, EIF4G3, LIMCH1, ENSA, ARHGAP29, ESYT2, HIF1A, PTPRA, SAE1, PTPRM, ELL2, KLF5, LPAR1, DPY19L3, CP, SPATS2L, NR6A1, ATXN1, SIPA1L3, TENT2, SESTD1,
FAM107B, GPRC5A, GFPT1, EPHX1, YAP1, SETD7, NEBL, ARFGEF1, SUGP2, PLCB1, MAPK8, MAPKAP1, RPL37, RAP1GAP2, GCC2, ERC2, PHC3, SH3RF1, PRKCE, VPS53, RHPN2, NXPE3, RPLP2, LRP1B, DNAJC10,
RNF213, MAP2K4, PLA2G4A, SLC22A3, FNDC3B, MIER1, FAM174B, PTGS2, CHD1L, IGFBP4, EVI5, HPGD, STK32B, ELOB, CYP24A1, ANK3, TAPBP, FHIT, FERMT2, PTPN12, HEATR1, TTC17, NCOR1, KYNU, MAP3K2,
DENND4C, MAP3K5, AHI1, YIPF6, LPP, LMTK2, BCL2L13, DAG1, BAIAP2L1, NAA35, RNF19A, CNST, AKAP12, SEC24D, CUEDC1, THUMPD2, SIL1, PDE3A, PTPRJ, RPS27L, CAMK2D, NR4A1, ARHGAP12, RABGAP1L, AFF1,
ARID1B, TMEM41B, RBFOX3, CAPZB, PIGU, SVIL, OSBPL9, FOXO1, PDLIM5, FARS2, FBXO11, KLF7, PTGR1, FOXP1, EHBP1, ZMYM4, PHLPP1, PARN, NCOA3, PACS1, TPM4, STK39, TTC28, CNTN1, DAPK1,
URI1, BPTF, HDAC8, MEF2D, RPS8, NPAS2, TM9SF3, MAN1A2, LPGAT1, ZBTB38, ARHGEF2, TIAL1, RABAC1, NAMPT, RPRD2, TFPI, CMSS1, PHACTR2, DST, ATOSA, MYO6, MYH10, NEK9, LRMDA, RPS4X,
TRIP12, LDLRAD4, GAB2, PDE4D, PUM1, MAP1B, ZSWIM6, SENP6, SFTPA2, PMEPA1, ABCC1, CAB39, PIGF, LIPH, SYT1, RPS5, KDM5A, TBCA, SERPINE1, KCMF1, CEP89, ZMYM2, DDX56, PGAP1, PDXDC1,
NCEH1, GPRIN3, BAZ1A, IGF1R, EML4, PSMD14, SHLD1, RIOK3, JARID2, TGFBR2, SKA2, REV3L, SH3KBP1, XRN1, ATP8B1, PFKFB3, DNAH14, MACF1, CAMK1D, RBM23, PCDHB16, SMIM14, PDK4, WWP1, KLHL24,
PPP3CB, TMEM245, ATL2, SLC23A1, TRPM7, CLSTN1, PON2, PTPRS, CUX1, PTPRF, MBTD1, RPS19, KANSL1, TM4SF20, CYP20A1, GCN1, DNAAF9, TPST1, MLXIP, NIBAN2, TMEM156, DDX46, RAB1A, PUM2, RABGAP1,
MARK3, TPM2, NFAT5, ZBTB20, SLC2A3, PLS3, RBM33, TLE1, PSMF1, SQLE, ZFR, RACK1, CMIP, ATXN2, NECTIN2, ETNK1, ATRN, AFF4, MFSD6, ERRFI1, BMPR1B, DNMT3A, UBXN4, PER2
